# NAGPA

Organism: Homo sapiens
Source: Enrichr library LINCS L1000 CRISPR KO Consensus Sigs
Set type: genes differentially expressed after knockdown, knockout, mutation or overexpression of the named gene
Resource: https://maayanlab.cloud/sigcom-lincs/#/Download

Up-regulated or higher (236):
ABHD3, ABLIM1, ACP1, ADPRM, AKR1B10, ALDH1A1, ALG6, ANKRD12, APOBEC3B, ARG2, ARL4A, ASNS, ASNSD1, ASPN, ATF3, ATG5, ATP5MF, ATP6V1C1, BIRC3, BLVRB, BMP2K, BORA, BST2, CCDC59, CCL20,
CCNE2, CCNG2, CD36, CD52, CD55, CD58, CD9, CDK8, CDKN1A, CEBPG, CEP76, CGRRF1, CHAC1, CHI3L1, CHI3L2, CHIC2, CHPT1, CHST2, CKS2, CLDND1, CMAS, COL2A1, COPS2, COX7B, CRCT1,
CXCL10, CXCL11, CXCL13, DBI, DCP2, DCPH1, DCUN1D4, DDI2, DDIT3, DDX3X, DENND1B, DEPP1, DHRS2, DUSP5, E2F8, EFEMP1, ELP1, EMP1, ESR1, ETNK1, EXOSC8, FABP4, FXYD3, FZD6, G3BP1,
GABARAPL2, GCH1, GGH, GLRX, GMFG, GOLT1B, GPALPP1, GPC3, GSAP, GTF2B, GULP1, HBD, HDGFL3, HEBP1, HECA, HK2, HNMT, HOXC6, HPGD, HSD17B2, HSPA1A, HSPB8, HSPH1, IDH3A, IFI16,
IFI27, IGF2BP3, IGFBP2, IKBKE, IL6ST, ISG20, ITGA6, KCTD9, KDM6A, KIN, KLF4, KRT13, KRT15, KRT16, KRT5, LAMTOR3, LEF1, LIG4, LIPT1, LSM5, LTB, LY96, MAGEA1, MAGEA12, MAGEA3,
MAGEA4, MAGEA6, MAPK6, MARK1, MAT2B, MED21, MEF2A, METTL18, MICB, MMP9, MOB4, MOCOS, MOSPD1, MRPL13, MRPL35, MRPL42, MSL2, MTF2, MTRF1, MYB, MYC, NAMPT, NAT1, NAV3, NMI,
NPL, ODR4, OFD1, ORC4, ORM1, OSBPL11, PDCD10, PEX3, PFDN4, PHF11, PI3, PKP1, PLAAT4, PLAC8, PLBD1, PLEKHF2, PMAIP1, POLE2, PPBP, PPIC, PSAT1, PSMA3, PTER, PTX3, PWP1,
RAD23B, RBX1, RCHY1, RESF1, RHCG, RIT1, RND3, RNF14, RNF6, RPL26L1, RSL24D1, S100A10, S100A12, S100A8, S100A9, S100P, SCPEP1, SERPINA3, SERPINB9, SHROOM2, SLC30A1, SMAP1, SNAP23, SP140L, SPINK1,
SPINK5, SPRR1A, SPRR1B, SPRR2B, SPRR3, SSX1, STC2, SULT1C2, TACSTD2, TAF1A, TBC1D9, TCEAL9, TGDS, TM4SF1, TMEM126B, TMPRSS11E, TPST2, TRIB3, TSPAN6, TXNDC9, UBE2E1, UFM1, UGCG, UPF3B, UPP1,
USP15, USP6NL, VAMP8, VAPA, WEE1, WTAP, YAF2, ZFPM2, ZNF185, ZNF277, ZNF281

Down-regulated or lower (246):
COL4A6, LIG1, GNG4, AGTR1, PRR11, GPC1, BCHE, GPD1L, CPSF1, RAB40B, EPHX1, SPOCK2, ACSL1, SF3B3, MICAL1, CD44, IDH3B, ENC1, MBOAT7, LASP1, AQP9, CSNK1E, ACADVL, KIF3B, NBL1,
ERBB4, PCK1, NME4, LAPTM4B, IDH2, IMPDH2, TFF1, POLR2E, SCG5, RARRES1, SPON1, ZW10, INPP5A, FHL1, CYC1, MEIS2, ACKR3, PRR7, TTC3, AQP1, BPHL, NTRK2, ZNF721, PLCB4, GPX4,
ZNF160, DHFR, PITPNC1, FTO, A2M, F3, ZBTB38, FCGR2A, RNPS1, SRPRA, SRC, SMARCA2, SLC2A4RG, ADAMTS1, NETO2, ZNF652, SEC61A1, SORL1, DST, HIP1, PCNA, PCSK1, EREG, PYGB, BAMBI,
TBXAS1, PTPRD, PGAM1, LMO3, NPIPB3, HDLBP, PRKDC, SNX5, PDZD2, GSE1, ISYNA1, HEY1, THBS1, TRIP13, TRIM28, MN1, COLEC12, MCM2, METRN, CPE, RNF167, FPR1, RCAN2, CNPY3, SCRIB,
EIF1AY, NR2F1, NCOR2, ACAT1, SERPINB6, GPM6A, CLDN3, RPS4Y1, MLEC, DEGS1, NFASC, KRT7, PCGF2, AKT1, LPCAT1, ST14, DACH1, PTPRN2, DDX3Y, ATP8B1, MEIS1, ST6GAL1, LGALS1, FXYD6, RBPJ,
PUF60, PBLD, CDC25B, CIRBP, AUTS2, TKT, AKR1B1, SSRP1, SCG2, INHBA, AKR7A2, ICMT, CD300A, FEZ1, RFNG, LAMB1, PRPF8, APEH, RRBP1, COL4A5, SLC19A1, SLA, COG7, TMEM230, TLE4,
PGAP3, NF2, LDOC1, MGLL, OXA1L, EPHB2, SLC39A8, ALDH1A3, PIP, SNAP25, ABHD11, HYOU1, AXL, EPN2, SNRPB, SH3BP4, SLC12A2, KCNK3, INSM1, ZNF331, DNPH1, TNIK, TUBA1A, PFKFB3, ATP9A,
TUFM, CYB5R3, PODXL, MARCKS, LGR5, PSMD3, KDM5D, DPYSL3, GPRC5B, SLC4A4, DHTKD1, CHGB, TCTA, KCNJ15, CHL1, BHLHE41, CPS1, RPS6KA1, TOX3, PTDSS1, PFKP, MYRF, TCF25, TIMP1, GREM1,
ASRGL1, CNR1, FBN2, B4GALT5, SEMA3C, NEBL, OXTR, SLC5A6, FASN, DKK3, GRB7, SPARC, LITAF, CAMK2N1, ACTA2, CX3CR1, MAP3K5, FCGBP, XYLT1, STK10, FADS2, VEGFA, SFTPA2, PROM1, PDZRN3,
VPS51, QDPR, SEMA5A, CLSTN1, SFRP1, P4HB, MUC16, LIMCH1, EDN1, TRAP1, GTF2H3, IRAK1, UPK1B, MCF2L, CYBA, MCM5, KIAA0930, SLC75A1, STUB1, MLPH, PTGER2
